Organism: Homo sapiens
Source: Enrichr library Table Mining of CRISPR Studies
Set type: hits from tables of published CRISPR screens

Genes (20):
- AHSG (alpha 2-HS glycoprotein)
- ALPL (alkaline phosphatase, biomineralization associated)
- CALU (calumenin)
- CCDC80 (coiled-coil domain containing 80)
- CDSN (corneodesmosin)
- CHI3L1 (chitinase 3 like 1)
- CLU (clusterin)
- CNMD (chondromodulin)
- CRTAP (cartilage associated protein)
- DAG1 (dystroglycan 1)
- DKK3 (dickkopf Wnt signaling pathway inhibitor 3)
- LCN2 (lipocalin 2)
- MIA (MIA SH3 domain containing)
- NEO1 (neogenin 1)
- NPTX1 (neuronal pentraxin 1)
- NUCB1 (nucleobindin 1)
- OLFML3 (olfactomedin like 3)
- PSAP (prosaposin)
- UCMA (upper zone of growth plate and cartilage matrix associated)
- VASN (vasorin)

Gene list: Media conditioned bone secreted unique, PMC6901558 (Table2)
Study: PMC6901558
